Organism: Homo sapiens
Source: Harmonizome dataset LINCS L1000 CMAP Signatures of Differentially Expressed Genes for Small Molecules
Set type: small molecule perturbation
Association: gene-small molecule associations by differential expression of gene following small molecule perturbation
Measurement: gene expression by L1000 assay

Increased expression (60):
- STOM (stomatin)
- NT5E (5'-nucleotidase ecto)
- PLXNB2 (plexin B2)
- STXBP2 (syntaxin binding protein 2)
- H2AC6 (H2A clustered histone 6)
- TNFRSF10B (TNF receptor superfamily member 10b)
- DAB2 (DAB adaptor protein 2)
- GSN (gelsolin)
- FAM50A (family with sequence similarity 50 member A)
- SLC35E3 (solute carrier family 35 member E3)
- CDKN1A (cyclin dependent kinase inhibitor 1A)
- ABCA1 (ATP binding cassette subfamily A member 1)
- CHMP1B (charged multivesicular body protein 1B)
- CBR1 (carbonyl reductase 1)
- YPEL5 (yippee like 5)
- FZD6 (frizzled class receptor 6)
- KDM5D (lysine demethylase 5D)
- EIF1AY (eukaryotic translation initiation factor 1A Y-linked)
- CDH17 (cadherin 17)
- C2CD2 (C2 calcium dependent domain containing 2)
- ACBD3 (acyl-CoA binding domain containing 3)
- H2BC12L (H2B clustered histone 12 like)
- COQ8A (coenzyme Q8A)
- FOLR1 (folate receptor alpha)
- PDCD4 (programmed cell death 4)
- AMIGO2 (adhesion molecule with Ig like domain 2)
- SPATA20 (spermatogenesis associated 20)
- INPP1 (inositol polyphosphate-1-phosphatase)
- RBP4 (retinol binding protein 4)
- VCAM1 (vascular cell adhesion molecule 1)
- PERP (p53 apoptosis effector related to PMP22)
- CTSB (cathepsin B)
- STC1 (stanniocalcin 1)
- H2BC5 (H2B clustered histone 5)
- KDM4B (lysine demethylase 4B)
- TNFRSF21 (TNF receptor superfamily member 21)
- STN1 (STN1 subunit of CST complex)
- ISG20 (interferon stimulated exonuclease gene 20)
- ANXA5 (annexin A5)
- SESN1 (sestrin 1)
- POLB (DNA polymerase beta)
- HLA-DPA1 (major histocompatibility complex, class II, DP alpha 1)
- TPP1 (tripeptidyl peptidase 1)
- SELENOP (selenoprotein P)
- MMP7 (matrix metallopeptidase 7)
- TM4SF1 (transmembrane 4 L six family member 1)
- F13A1 (coagulation factor XIII A chain)
- TP53I3 (tumor protein p53 inducible protein 3)
- H2BC12 (H2B clustered histone 12)
- PRSS2 (serine protease 2)
- ILK (integrin linked kinase)
- MAPKAPK2 (MAPK activated protein kinase 2)
- 1060P11.3
- ATP2B1 (ATPase plasma membrane Ca2+ transporting 1)
- LRP10 (LDL receptor related protein 10)
- HSPA1A (heat shock protein family A (Hsp70) member 1A)
- EPS8L2 (EPS8 signaling adaptor L2)
- RPS27L (ribosomal protein S27 like)
- ZMAT3 (zinc finger matrin-type 3)
- PLAT (plasminogen activator, tissue type)

Decreased expression (103):
- CDCA4 (cell division cycle associated 4)
- CAT (catalase)
- THBS2 (thrombospondin 2)
- COL1A2 (collagen type I alpha 2 chain)
- CDC25A (cell division cycle 25A)
- PRIM1 (DNA primase subunit 1)
- SERPINB2 (serpin family B member 2)
- SLC27A2 (solute carrier family 27 member 2)
- CFH (complement factor H)
- EREG (epiregulin)
- MCM2 (minichromosome maintenance complex component 2)
- CCN3 (cellular communication network factor 3)
- GRB14 (growth factor receptor bound protein 14)
- SYNCRIP (synaptotagmin binding cytoplasmic RNA interacting protein)
- ASPN (asporin)
- GINS1 (GINS complex subunit 1)
- VCAN (versican)
- SPP1 (secreted phosphoprotein 1)
- CDK1 (cyclin dependent kinase 1)
- GAL (galanin and GMAP prepropeptide)
- LMNB1 (lamin B1)
- DUT (deoxyuridine triphosphatase)
- MCAM (melanoma cell adhesion molecule)
- MSH6 (mutS homolog 6)
- TFAP2B (transcription factor AP-2 beta)
- SCGB2A1 (secretoglobin family 2A member 1)
- ARHGDIB (Rho GDP dissociation inhibitor beta)
- USP1 (ubiquitin specific peptidase 1)
- POLE2 (DNA polymerase epsilon 2, accessory subunit)
- NCAPG2 (non-SMC condensin II complex subunit G2)
- CDC6 (cell division cycle 6)
- CCNA2 (cyclin A2)
- VRK1 (VRK serine/threonine kinase 1)
- NUP85 (nucleoporin 85)
- TMPO (thymopoietin)
- DPT (dermatopontin)
- TCN1 (transcobalamin 1)
- DNAJC9 (DnaJ heat shock protein family (Hsp40) member C9)
- FEN1 (flap structure-specific endonuclease 1)
- FABP5 (fatty acid binding protein 5)
- SKP2 (S-phase kinase associated protein 2)
- MYBL2 (MYB proto-oncogene like 2)
- CDT1 (chromatin licensing and DNA replication factor 1)
- SMC4 (structural maintenance of chromosomes 4)
- EZH2 (enhancer of zeste 2 polycomb repressive complex 2 subunit)
- ANXA1 (annexin A1)
- FCGBP (Fc gamma binding protein)
- PLK1 (polo like kinase 1)
- TOP2A (DNA topoisomerase II alpha)
- MAFB (MAF bZIP transcription factor B)
- GNAQ (G protein subunit alpha q)
- RCC1 (regulator of chromosome condensation 1)
- MGP (matrix Gla protein)
- HMGB2 (high mobility group box 2)
- MCM10 (minichromosome maintenance 10 replication initiation factor)
- EXOSC4 (exosome component 4)
- ATAD2 (ATPase family AAA domain containing 2)
- CD36 (CD36 molecule (CD36 blood group))
- NTRK2 (neurotrophic receptor tyrosine kinase 2)
- SERPINB3 (serpin family B member 3)
- GINS2 (GINS complex subunit 2)
- STMN1 (stathmin 1)
- ALDH1A1 (aldehyde dehydrogenase 1 family member A1)
- ZWINT (ZW10 interacting kinetochore protein)
- NAV3 (neuron navigator 3)
- DSCC1 (DNA replication and sister chromatid cohesion 1)
- PTPRZ1 (protein tyrosine phosphatase receptor type Z1)
- BEX1 (brain expressed X-linked 1)
- MCM4 (minichromosome maintenance complex component 4)
- DMD (dystrophin)
- MCM3 (minichromosome maintenance complex component 3)
- GRWD1 (glutamate rich WD repeat containing 1)
- DPYSL2 (dihydropyrimidinase like 2)
- COL3A1 (collagen type III alpha 1 chain)
- RFC3 (replication factor C subunit 3)
- ANP32A (acidic nuclear phosphoprotein 32 family member A)
- S100A4 (S100 calcium binding protein A4)
- POLD1 (DNA polymerase delta 1, catalytic subunit)
- GATA3 (GATA binding protein 3)
- LTF (lactotransferrin)
- MCM7 (minichromosome maintenance complex component 7)
- KLK11 (kallikrein related peptidase 11)
- SEPHS1 (selenophosphate synthetase 1)
- CHEK2 (checkpoint kinase 2)
- SOX11 (SRY-box transcription factor 11)
- HMGCS1 (3-hydroxy-3-methylglutaryl-CoA synthase 1)
- MCM5 (minichromosome maintenance complex component 5)
- CA2 (carbonic anhydrase 2)
- DIO2 (iodothyronine deiodinase 2)
- DCN (decorin)
- RRM2 (ribonucleotide reductase regulatory subunit M2)
- DLK1 (delta like non-canonical Notch ligand 1)
- MCM6 (minichromosome maintenance complex component 6)
- DCK (deoxycytidine kinase)
- SDC2 (syndecan 2)
- LUM (lumican)
- MSH2 (mutS homolog 2)
- PIP (prolactin induced protein)
- TRIP13 (thyroid hormone receptor interactor 13)
- MTA1 (metastasis associated 1)
- AZGP1 (alpha-2-glycoprotein 1, zinc-binding)
- DMXL2 (Dmx like 2)
- XIST (X inactive specific transcript)

Set: BRD-K37764012_PF-3758309_HEPG2_24_h_0.04_um
